LJP007 HA1E 24H-GSK-1059615-10
Homo sapiens, Enrichr library LINCS L1000 Chem Pert

Set type: genes differentially expressed after treatment with a drug or compound
Resource: https://clue.io/

Up-regulated or higher (102):
YME1L1, WDTC1, TTC3, IQGAP1, SYNE2, TSPAN8, SPSB3, SWAP70, C6orf62, DCLK1, NPC1, MMP11, KIF5C, ITPR3, TAOK3, USP9X, ATF4, NELL2, CSNK1E, HEATR1, IGF2BP3, AMDHD2, FOXG1, CAMLG, NPIPA1,
LOC399491, ZNF532, RNF144A, ITGB4, MGAT4B, PNKP, GABRE, HDAC6, IFRD1, ARAP2, CD55, VAT1, MCUR1, ZBTB35, SNHG32, ABCG1, WASF3, SOX4, LGALS4, WDR13, MAST2, ZNF331, TPP1, EIF5, PLPP2,
SQSTM1, SLC35D2, KCNN4, XIST, IDS, PPP3CA, CDK19, VNN1, CCNB1IP1, MAP4K4, RALGDS, HSD17B2, MET, KYNU, DPP4, UPF3A, POLD4, HMOX1, CDKN1A, SLC6A15, EIF4B, GALC, TMC5, ATP9A, ZNF91,
WDR45, MAP2K5, TMSB15A, SHC1, POSTN, DDIT3, PLXNC1, P4HTM, DDB2, APBB2, ARHGEF2, RTN1, AKR1C3, DUSP6, ANK3, HMGA1, STX1A, LETMD1, GAB2, LGALS3, IER5, DHRS7, AHNAK2, TRIM2, EGR1,
RB1CC1, GDF15

Down-regulated or lower (203):
CD58 ID3 QPRT P4HA1 GTF2A2 TNC PEX3 BPNT2 SLC26A2 PGK1 CD14 C3 MMP12 PI3 G3BP1 CPE SERPINA5 ENO1 CA12 PLPP3 MSMO1 MATN2 RRP12 PGAM1 LCN2
SAP30 ALG13 CRYAB GPX3 MREG LEF1 SERPINE2 IGFBP5 P3H2 IGKC RDH11 AQP3 CAT TNFAIP3 KRT13 SPRR1A EHF NRN1 CXCL8 SCGB2A2 INSIG1 DHCR7 AK4 MAL PLTP
SPRR1B GALNT2 WFDC2 CCND2 NFKBIA CLU SLC2A1 PTGER4 FAM162A RHOB REG3A SELE LMNB1 GBE1 LOXL1 P4HA2 PALLD IGFBP2 PFN2 FKBP14 NAT1 HPRT1 NUSAP1 PPIC PRPS1
CCNA2 CXCL1 LAPTM4B CITED2 GDE1 SMPDL3A KCNJ16 PDZK1 CD24 CTNNAL1 SDC2 CAV1 TACSTD2 RBPMS CPB1 RPS4Y1 IGFBP3 ACKR1 CKAP4 SLC16A3 CEACAM5 PIK3R1 SCGB2A1 EGLN3 LPAR1
DHCR24 CXCL14 SERPINB2 CYP51A1 DEFB1 SCNN1A PDHX DDX3Y SERPINA1 ATP1B1 KLK11 FADS2 CADM1 ELOVL6 MUC5B PRSS2 NEDD9 S100A9 HMGCS1 CXCL6 S100A2 CA1 MCAM SPARC TFF3
MMP10 RCAN1 PKM HSPB8 COL6A2 S100A8 GYG1 ARHGDIB PNP CYB5A CXCL12 BNIP3 FOXF1 EPHX1 G0S2 APOD PTGDS THY1 PDAP1 LOC100505650 FGFBP1 GSTM3 IGFBP4 IGHM DSG1
MYCBP TRIM29 TCTN1 MYL9 MGP DLC1 SC5D PRSS23 HIGD1A OAT KRT4 ME1 PLCB4 IGKV1-5 COX11 SCRG1 TNS1 PCP4 CA2 ID4 CTSC CORO1A MEIS1 ASS1 CD47
ARPC2 PDLIM4 FKBP11 COL6A1 CCL2 PLA2G2A TNFRSF11B PGM1 AQP1 AOC1 KRT5 TFAP2C SQLE ADAMTS1 SLC12A2 KANK1 CLIC3 LTF EMP2 PLOD2 SKIC8 EPHA3 ACAT2 C1R JCHAIN
PAX8 LDLR ALDH18A1
